LJP005 A375 24H-radicicol-0.12
Homo sapiens, Enrichr library LINCS L1000 Chem Pert

Set type: genes differentially expressed after treatment with a drug or compound
Resource: https://clue.io/

Up-regulated or higher (43):
UGT2B17, TNFRSF10B, ASS1, ATF3, CYBRD1, EFEMP1, FNBP1, TOR1A, ACKR3, IFI27, KLF4, SPINK4, CDKN1A, PPP1R13B, FCGBP, CLCA1, LGALS4, IER5, PDLIM1, BLCAP, S100A10, STK10, IFI44L, BAX, PTGDS,
ZMAT3, FAS, GJA1, TDRD7, TRIM22, H2BC12, DSP, DSG2, SI, AK4, STOM, SCGB1D2, GAS6, CRABP2, DDB2, SESN1, NSG1, NINJ1

Down-regulated or lower (65):
- HLA-DQB1 (major histocompatibility complex, class II, DQ beta 1)
- CRISPLD2 (cysteine rich secretory protein LCCL domain containing 2)
- RRM2 (ribonucleotide reductase regulatory subunit M2)
- POU2AF1 (POU class 2 homeobox associating factor 1)
- KCNS3 (potassium voltage-gated channel modifier subfamily S member 3)
- ALDH1A3 (aldehyde dehydrogenase 1 family member A3)
- CD9 (CD9 molecule)
- STX1A (syntaxin 1A)
- CTBP2 (C-terminal binding protein 2)
- TXNDC9 (thioredoxin domain containing 9)
- INHBA (inhibin subunit beta A)
- HES1 (hes family bHLH transcription factor 1)
- LRRC15 (leucine rich repeat containing 15)
- COL6A3 (collagen type VI alpha 3 chain)
- SCG5 (secretogranin V)
- COL6A1 (collagen type VI alpha 1 chain)
- GAS1 (growth arrest specific 1)
- CYP1B1 (cytochrome P450 family 1 subfamily B member 1)
- ETV1 (ETS variant transcription factor 1)
- TNC (tenascin C)
- CHN1 (chimerin 1)
- HHEX (hematopoietically expressed homeobox)
- CSGALNACT1 (chondroitin sulfate N-acetylgalactosaminyltransferase 1)
- ARL4C (ARF like GTPase 4C)
- COL10A1 (collagen type X alpha 1 chain)
- CAMK2N1 (calcium/calmodulin dependent protein kinase II inhibitor 1)
- PLIN2 (perilipin 2)
- TRIB2 (tribbles pseudokinase 2)
- TSC22D1 (TSC22 domain family member 1)
- CPA3 (carboxypeptidase A3)
- BMP2 (bone morphogenetic protein 2)
- MLLT11 (MLLT11 transcription factor 7 cofactor)
- AIM2 (absent in melanoma 2)
- DUSP4 (dual specificity phosphatase 4)
- MMP1 (matrix metallopeptidase 1)
- TM4SF1 (transmembrane 4 L six family member 1)
- IGLV2-23 (immunoglobulin lambda variable 2-23)
- CAB39 (calcium binding protein 39)
- LYZ (lysozyme)
- CEMIP2 (cell migration inducing hyaluronidase 2)
- H1-0 (H1.0 linker histone)
- GALNT14 (polypeptide N-acetylgalactosaminyltransferase 14)
- HLA-DMA (major histocompatibility complex, class II, DM alpha)
- EXOSC4 (exosome component 4)
- IGFBP3 (insulin like growth factor binding protein 3)
- TIMP3 (TIMP metallopeptidase inhibitor 3)
- CD24 (CD24 molecule)
- SIX1 (SIX homeobox 1)
- MMD (monocyte to macrophage differentiation associated)
- HLA-DMB (major histocompatibility complex, class II, DM beta)
- PLN (phospholamban)
- COMP (cartilage oligomeric matrix protein)
- NPAS2 (neuronal PAS domain protein 2)
- NIBAN1 (niban apoptosis regulator 1)
- NPY (neuropeptide Y)
- PLAU (plasminogen activator, urokinase)
- FARP1 (FERM, ARH/RhoGEF and pleckstrin domain protein 1)
- QPCT (glutaminyl-peptide cyclotransferase)
- CADM1 (cell adhesion molecule 1)
- RFC2 (replication factor C subunit 2)
- ASPN (asporin)
- ERBB3 (erb-b2 receptor tyrosine kinase 3)
- APOBEC3B (apolipoprotein B mRNA editing enzyme catalytic subunit 3B)
- GUCY1A1 (guanylate cyclase 1 soluble subunit alpha 1)
- NRGN (neurogranin)
